Set: LJP009 A549 24H-GSK-1059615-10
Species: Homo sapiens
Database: Enrichr library LINCS L1000 Chem Pert
Set type: genes differentially expressed after treatment with a drug or compound
Resource: https://clue.io/

Up-regulated or higher (53):
- HTATIP2 (HIV-1 Tat interactive protein 2)
- RNF167 (ring finger protein 167)
- STX1A (syntaxin 1A)
- GSN (gelsolin)
- NOP53 (NOP53 ribosome biogenesis factor)
- FOXO4 (forkhead box O4)
- LDOC1 (LDOC1 regulator of NFKB signaling)
- SLC38A1 (solute carrier family 38 member 1)
- SYNJ2 (synaptojanin 2)
- PGLS (6-phosphogluconolactonase)
- TPP1 (tripeptidyl peptidase 1)
- ITGA3 (integrin subunit alpha 3)
- GRN (granulin precursor)
- LETMD1 (LETM1 domain containing 1)
- PABPC4 (poly(A) binding protein cytoplasmic 4)
- DHRS7 (dehydrogenase/reductase 7)
- CAMK2N1 (calcium/calmodulin dependent protein kinase II inhibitor 1)
- WNK1 (WNK lysine deficient protein kinase 1)
- TTC3 (tetratricopeptide repeat domain 3)
- SPATA20 (spermatogenesis associated 20)
- IGBP1 (immunoglobulin binding protein 1)
- HLA-E (major histocompatibility complex, class I, E)
- KLF9 (KLF transcription factor 9)
- MN1 (MN1 proto-oncogene, transcriptional regulator)
- WDR13 (WD repeat domain 13)
- HDAC6 (histone deacetylase 6)
- LGALS3 (galectin 3)
- GOLGB1 (golgin B1)
- SERPINE1 (serpin family E member 1)
- ZNF277 (zinc finger protein 277)
- OPTN (optineurin)
- UBXN7 (UBX domain protein 7)
- CCNG2 (cyclin G2)
- TIPARP (TCDD inducible poly(ADP-ribose) polymerase)
- CAMLG (calcium modulating ligand)
- SNHG32 (small nucleolar RNA host gene 32)
- TP53I3 (tumor protein p53 inducible protein 3)
- ABCG1 (ATP binding cassette subfamily G member 1)
- NT5E (5'-nucleotidase ecto)
- YPEL5 (yippee like 5)
- MGLL (monoglyceride lipase)
- HSD17B11 (hydroxysteroid 17-beta dehydrogenase 11)
- HMOX1 (heme oxygenase 1)
- TGFB1I1 (transforming growth factor beta 1 induced transcript 1)
- CDC50B (cell division cycle 50 P4-ATPase accessory subunit B)
- POLD4 (DNA polymerase delta 4, accessory subunit)
- SOX4 (SRY-box transcription factor 4)
- TCF25 (TCF25 ribosome quality control complex subunit)
- EPAS1 (endothelial PAS domain protein 1)
- POLR1D (RNA polymerase I and III subunit D)
- VAT1 (vesicle amine transport 1)
- ANXA4 (annexin A4)
- PDGFC (platelet derived growth factor C)

Down-regulated or lower (70):
- ACADM (acyl-CoA dehydrogenase medium chain)
- ASF1B (anti-silencing function 1B histone chaperone)
- ATAD2 (ATPase family AAA domain containing 2)
- ATP5MC1 (ATP synthase membrane subunit c locus 1)
- BIRC5 (baculoviral IAP repeat containing 5)
- BRCA1 (BRCA1 DNA repair associated)
- CCL2 (C-C motif chemokine ligand 2)
- CCNA2 (cyclin A2)
- CCND3 (cyclin D3)
- CDC25A (cell division cycle 25A)
- CDC6 (cell division cycle 6)
- CDK2 (cyclin dependent kinase 2)
- CENPU (centromere protein U)
- CLIC4 (CLIC family member 4)
- COL3A1 (collagen type III alpha 1 chain)
- CXCL5 (C-X-C motif chemokine ligand 5)
- CYB5A (cytochrome b5 type A)
- DHFR (dihydrofolate reductase)
- DTL (denticleless E3 ubiquitin protein ligase adapter)
- EDNRB (endothelin receptor type B)
- EIF4EBP1 (eukaryotic translation initiation factor 4E binding protein 1)
- ELAVL1 (ELAV like RNA binding protein 1)
- EPB41L2 (erythrocyte membrane protein band 4.1 like 2)
- EXO1 (exonuclease 1)
- FEN1 (flap structure-specific endonuclease 1)
- GBP1 (guanylate binding protein 1)
- GINS2 (GINS complex subunit 2)
- HAT1 (histone acetyltransferase 1)
- HMGCS1 (3-hydroxy-3-methylglutaryl-CoA synthase 1)
- KRT10 (keratin 10)
- KRT13 (keratin 13)
- KRT6B (keratin 6B)
- LMNB1 (lamin B1)
- LRRC59 (leucine rich repeat containing 59)
- LUM (lumican)
- MCM10 (minichromosome maintenance 10 replication initiation factor)
- MCM3 (minichromosome maintenance complex component 3)
- MCM7 (minichromosome maintenance complex component 7)
- MMP12 (matrix metallopeptidase 12)
- MYBL2 (MYB proto-oncogene like 2)
- NDC1 (NDC1 transmembrane nucleoporin)
- OIP5 (Opa interacting protein 5)
- ORC6 (origin recognition complex subunit 6)
- PBK (PDZ binding kinase)
- PDGFRA (platelet derived growth factor receptor alpha)
- PDSS1 (decaprenyl diphosphate synthase subunit 1)
- PGC (progastricsin)
- PHGDH (phosphoglycerate dehydrogenase)
- PHLDA1 (pleckstrin homology like domain family A member 1)
- PI3 (peptidase inhibitor 3)
- PLK1 (polo like kinase 1)
- POLE2 (DNA polymerase epsilon 2, accessory subunit)
- POP4 (POP4 ribonuclease P/MRP subunit)
- PPIF (peptidylprolyl isomerase F)
- PTGDS (prostaglandin D2 synthase)
- RFC2 (replication factor C subunit 2)
- RFC3 (replication factor C subunit 3)
- RFC5 (replication factor C subunit 5)
- RRS1 (regulator of ribosome synthesis 1)
- S100A7 (S100 calcium binding protein A7)
- SHCBP1 (SHC binding and spindle associated 1)
- SKP2 (S-phase kinase associated protein 2)
- SPINK5 (serine peptidase inhibitor Kazal type 5)
- SPP1 (secreted phosphoprotein 1)
- SPRR1A (small proline rich protein 1A)
- SRM (spermidine synthase)
- SSR1 (signal sequence receptor subunit 1)
- TK1 (thymidine kinase 1)
- TMPO (thymopoietin)
- TRIP13 (thyroid hormone receptor interactor 13)
